Organism: Homo sapiens
Source: Enrichr library RummaGEO DrugPerturbations 2025
Set type: genes differentially expressed after treatment with a drug or compound
Resource: https://rummageo.com/

Up-regulated or higher (893):
AARS1, ABCC10, ABHD8, ABI2, ABL1, ABLIM1, ABRAXAS1, ABTB1, ACACB, ACADSB, ACCS, ACSL6, ACTR8, ADA2, ADAM10, ADAM17, ADAM28, ADAMTS18, ADD2, ADD3, ADGRL3, ADPRM, AEBP1, AGA, AGO4,
AGPAT3, AGPAT4, AHCYL2, AJUBA, AKT3, ALDH5A1, ALG2, AMBP, AMMECR1, ANGEL2, ANK2, ANKRD10, ANKRD28, ANKRD36C, ANKRD42, ANKRD50, ANTXR1, AP4S1, APH1B, APOL6, ARFGAP3, ARHGAP23, ARHGAP32, ARHGEF6, ARID1B,
ARID5B, ARL2BP, ARMC9, ARMCX2, ARMH4, ARPP21, ARRDC3, ARSA, ARSD, ARVCF, ASNS, ATF5, ATF6B, ATL3, ATOSA, ATP1B1, ATP8A1, ATRNL1, BACE1, BACH2, BAIAP2L2, BBC3, BBS2, BCAS3, BCL2,
BIRC2, BKGD, BLTP3A, BMF, BMPR2, BRIP1, BRWD1, BSCL2, BTBD8, BTG1, BTG2, C14orf132, C14orf93, C18orf32, C19orf38, C1orf115, C1QTNF6, C21orf91, C5, C5orf63, C6orf89, CACFD1, CADPS, CALCOCO1, CALCOCO2,
CALML6, CAMK2D, CAMLG, CARS1, CASD1, CASP9, CBFA2T2, CBX2, CBX4, CBX7, CCDC134, CCDC149, CCDC15, CCDC186, CCDC28A, CCDC71L, CCDC74A, CCDC92, CCNG2, CCPG1, CCS, CD24, CD37, CD38, CD59,
CD79B, CD96, CDC50A, CDH2, CDH24, CDK19, CDS2, CDT1, CEACAM21, CECR2, CELSR2, CEP112, CEP120, CEP19, CFAP251, CFAP44, CFAP70, CFAP77, CFH, CGGBP1, CHAC1, CHIC2, CHMP1B, CHRFAM7A, CHST12,
CHST15, CILK1, CLEC18B, CLEC2D, CLEC9A, CLIP1, CLSTN1, CNGA4, CNOT12, COL24A1, COL9A3, COMMD3-BMI1, COXFA4L2, CPLANE1, CPT1A, CPT1B, CREB3L4, CREBRF, CROCC, CRTAC1, CSRNP2, CTBS, CTNNBIP1, CTSF, CXCR4,
CYFIP2, CYP2W1, DAAM1, DAPK2, DCAF8, DCHS2, DCLRE1C, DDIT3, DDX17, DENND2B, DEPP1, DERL3, DHX40, DLG1, DLGAP4, DMXL1, DMXL2, DNAAF9, DNAH12, DNAJC4, DNAL4, DNASE2, DNMBP, DOK3, DOP1A,
DOP1B, DPH5, DPY19L4, DRP2, DSCAM, DSTN, DTX4, DYM, DYNC2I1, DYNC2LI1, EBF1, EDEM1, EEF2, EEIG2, EFCAB13, EFHC1, EIF3E, EIF3F, EIF3L, ELAPOR2, ELL3, ENO3, EPHX1, ERAP1, ERBB2,
ERCC6, ERGIC1, ERGIC3, ERLN, ERN1, ERP29, ESR1, ESRP1, EVI2B, EXT2, EYA4, EZH1, F11R, FABP7, FAM107B, FAM135B, FAM161A, FAM167A, FAM219B, FAM227A, FBN1, FBXL20, FBXL4, FBXO25, FBXO32,
FBXO39, FCRLA, FES, FGF17, FLT3, FLYWCH1, FMO4, FMOD, FNDC3A, FOXO4, FOXP2, FRMD4B, FRY, FSIP2, FTH1, FUT2, FYN, FZD7, FZD9, GAB2, GABPB2, GAL3ST4, GAS2L2, GBP2, GCC1,
GCLC, GCLM, GCSAM, GDF11, GFI1, GKN1, GLG1, GLRX, GNAQ, GOLGA1, GOLGA8B, GP6, GPLD1, GPR139, GPR174, GPT2, GREM1, GRID2IP, GSDMB, GTF2IRD1, GTF2IRD2B, H2AC6, H4C15, HAAO, HACE1,
HASPIN, HAUS4, HBP1, HDAC6, HDAC9, HEBP2, HEG1, HERC5, HERPUD1, HGSNAT, HIGD2B, HIPK1, HMCES, HMOX1, HNRNPLL, HOMER2, HPS4, HSD17B11, HSPB7, HTR1F, HUNK, ICAM2, ICE2, IDS, IDUA,
IFFO1, IFI27L2, IFIT2, IFRD1, IFT122, IFT22, IFT57, IFT74, IFTAP, IGBP1, IGF1R, IGFBP2, IGLL1, IKZF2, IL6ST, IL7R, ING4, INHBC, INHBE, INO80B, INSR, INTS6L, IQCE, IRAG2, IRF4,
IRF7, IRS1, ISG20, ITGAV, JDP2, JMY, KANSL1, KANSL3, KAT6B, KBTBD12, KCNG1, KCNK12, KCNMA1, KCNMB4, KCNQ5, KDM4A, KDM6B, KDM7A, KHNYN, KIAA0319L, KIAA0753, KIAA1614, KIAA1958, KIF21B, KIF27,
KIF3A, KIZ, KLF8, KLHL13, KLHL14, KLHL24, KLHL28, KLHL6, KLRC4-KLRK1, KPNA5, KRABD2, KRCC1, L3MBTL1, L3MBTL4, LBP, LCA5, LCMT1, LDLRAD4, LETMD1, LGALS9, LIN7B, LIPC, LLGL1, LMBRD2, LMF1,
LMO4, LOXL2, LRATD2, LRP11, LRRC37A2, LRRC41, LRRC4B, LRRC51, LRRN1, LTA4H, LYSMD3, MAFG, MAGEL2, MAGI2, MAN1A1, MAN1B1, MAN2A2, MANBA, MAP9, MAPK8IP3, MARCHF8, MARCKS, MARF1, MARK4, MARS1,
MAU2, MBTD1, MDFIC, MDK, MED13L, MEF2D, MEGF9, METAP1, MFGE8, MFSD6, MGAM2, MGAT5B, MIA3, MID2, MINDY1, MINDY2, MMP1, MMP11, MMP16, MNMIP1, MPP3, MPPED2, MPV17L, MPZ, MRTFB,
MSI2, MSL2, MTHFD2, MXD4, MXI1, MYADML2, MYB, MYCBPAP, MYO15B, MYO5B, MYRIP, MZB1, N4BP2, NANOGNB, NAP1L1, NAT16, NBEA, NBPF1, NBPF10, NBPF12, NBR1, NCAM1, NCKAP1L, NCOA7, NDST2,
NECTIN1, NEK1, NEK7, NELL1, NEO1, NEU4, NIBAN1, NIPAL3, NIPSNAP3B, NLGN2, NLRP4, NOL3, NOP53, NOTCH2, NPC1, NPC1L1, NPHP1, NQO1, NR1D2, NRIP1, NT5C2, NTN3, NUCB2, NUMA1, NXN,
OARD1, OBSCN, OCLN, OFD1, OGA, OGT, OPN3, OR2L13, ORAI2, P2RX1, P2RX7, P4HTM, PACS2, PAIP2B, PALM2AKAP2, PAN3, PARP15, PARP6, PARP8, PATL2, PAX5, PBX3, PBXIP1, PCBP4, PCDH12,
PCDH9, PCDHGA6, PCED1A, PCGF5, PCK2, PCMTD2, PCNX1, PCNX2, PCYOX1, PDCD4, PDE4DIP, PDPK1, PECAM1, PEDS1, PELI3, PER3, PFN2, PGGHG, PGM2L1, PHACTR4, PHC3, PHF2, PHF21A, PHF7, PHGDH,
PHLDB2, PHYHD1, PIGU, PIGX, PIK3IP1, PIKFYVE, PITPNC1, PITPNM2, PIWIL4, PKIA, PLA2G6, PLAAT4, PLD4, PLEKHA5, PLEKHB1, PLEKHF2, PLEKHH3, PLPP5, PLSCR4, PLXNA1, PLXNB1, PMAIP1, PNKD, PNPLA8, PNRC1,
POGZ, POLI, POPDC1, POU2AF1, PPM1K, PPM1L, PPM1M, PPP1R15A, PPP1R2B, PPP1R3E, PPP2R5A, PRCP, PREPL, PRICKLE1, PRICKLE2, PRKCSH, PRKD2, PRKG1, PRKX, PRSS16, PSAT1, PSPH, PTEN, PTGER4, PTK7,
PTPN4, PTPRB, PTPRK, PXDN, PXK, QARS1, QPRT, QSOX1, R3HDM2, RAB11FIP2, RAB11FIP4, RAB33B, RAB3IP, RABGAP1L, RACK1, RAD17, RAD50, RALGAPA1, RASAL2, RASGRP1, RBL2, RBM5, RBMS2, RC3H2, RCOR3,
RCSD1, RECQL5, REEP1, REEP3, REPS2, RETREG1, RETREG2, RFC5, RFFL, RFX3, RGPD1, RGPD2, RHPN1, RIMS3, RIPOR2, RNASEH2B, RNF144A, RNF187, RNF24, RPS6KA2, RSAD2, RTN3, RUNX1, RUNX2, S100PBP,
SAMD9L, SAP30L, SARS1, SBF2, SBK1, SBK3, SCARB2, SCART1, SCCPDH, SCGB1D1, SCRN2, SCUBE3, SEC31B, SEL1L, SEL1L3, SEMA3A, SEMA6C, SENP7, SEPSECS, SERINC3, SERINC5, SESN2, SESN3, SGMS2, SH3GLB2,
SHMT2, SIGIRR, SKIL, SLC12A8, SLC16A8, SLC16A9, SLC1A4, SLC25A45, SLC25A6, SLC30A4, SLC35D1, SLC35E2B, SLC37A1, SLC38A2, SLC39A9, SLC41A3, SLC44A1, SLC44A5, SLC48A1, SLC6A5, SLC6A9, SLC7A11, SLC7A3, SMAP1, SMIM14,
SMIM29, SNX20, SNX30, SOCS4, SORL1, SOX11, SOX4, SP8, SPATA7, SPEF2, SPIN4, SPNS3, SPPL2A, SRPK3, SRSF8, SSBP2, SSC5D, SSR2, ST6GALNAC3, STAT2, STC2, STON1, STOX1, STPG3, STX17,
STYX, SUPT7L, SYNE1, SYNPO, SYNRG, SYT5, SYTL1, SYVN1, SZT2, TADA2B, TASL, TATDN1, TBC1D16, TBL1X, TBL1XR1, TCF12, TCF7L1, TCL1A, TCP11L1, TCTN1, TEC, TENM4, TFDP2, TGFA, TGFBR2,
TGOLN2, THBS3, THRA, TIMP2, TLCD5, TLE4, TLR1, TLR10, TLR6, TM6SF1, TMCO4, TMEM140, TMEM170A, TMEM170B, TMEM175, TMEM18, TMEM181, TMEM220, TMEM254, TMEM263, TMEM44, TMEM8B, TMEM92, TMIGD3, TMPRSS9,
TNFAIP3, TNFRSF13C, TNKS, TNRC6C, TOM1L2, TP53INP1, TPBG, TPTEP2-CSNK1E, TRANK1, TRIB2, TRIB3, TRIM22, TRIM4, TRIM68, TRIM73, TRIOBP, TRIQK, TRMT9B, TRO, TRPV1, TSC22D1, TSC22D3, TSPOAP1, TSTD1, TTBK2,
TTC14, TTC17, TTC21B, TTLL3, TTLL7, TWSG1, UAP1L1, UBA7, UBE2D2, UBXN1, UGDH, ULBP1, ULK1, UNC119B, UNC5B, UNC79, USP49, VAMP4, VAT1, VEGFA, VEGFC, VEPH1, VIM, VLDLR, VMAC,
VPREB3, VPS26B, VPS39, VPS51, VPS54, VPS8, WARS1, WBP1L, WDR31, WDR45, WDTC1, XAF1, XKR8, XKR9, XPOT, XRRA1, YBEY, YPEL1, YPEL2, YPEL3, YPEL5, ZBED3, ZC2HC1A, ZC3H8, ZCCHC14,
ZCCHC7, ZCWPW1, ZDHHC2, ZDHHC21, ZEB1, ZER1, ZFAND1, ZHX2, ZKSCAN2, ZMAT1, ZNF181, ZNF19, ZNF260, ZNF274, ZNF277, ZNF280C, ZNF318, ZNF333, ZNF33A, ZNF33B, ZNF345, ZNF358, ZNF441, ZNF496, ZNF550,
ZNF558, ZNF594, ZNF615, ZNF627, ZNF646, ZNF704, ZNF711, ZNF738, ZNF747, ZNF772, ZNF839, ZNF84, ZNF862, ZNF865, ZSWIM4, ZSWIM6, ZSWIM8, ZXDB

Down-regulated or lower (281):
SH2B3, ZWINT, ARHGDIB, CYB5B, AURKA, ANAPC15, LDHA, PSMD11, ARRB2, CCT3, HSPD1, ACOT7, PAICS, ELAC2, ILF3, SCARB1, SNCA, NUP58, PSMD1, DNAJC5, SLC25A19, ORC5, PTTG1, MTHFD1, KCNN4,
PCCB, ARHGDIA, NCAPG, DAZAP1, KCTD12, CLUH, CSE1L, CDPF1, SSRP1, NCAPG2, NOP14, RRS1, ACTR3, XRN2, CARM1, MRPL37, NUDCD1, CCNB1, HNRNPF, PRKD2, HSP90AA1, ANPEP, ATP13A2, TPM3, DHFR,
MCM3, LRRC59, AK2, CCT6A, PSMD7, KCNK3, VARS1, POLDIP2, PSMA6, RIOK1, VASP, HMGN1, RCC2, CCT7, SAMHD1, PGK1, LAS1L, NIFK, ITGB2, FOSL2, CDV3, TUFM, CORO1A, PDHA1, PI16,
BRIX1, ISOC2, EFHD2, GFM1, EIF4A1, MRTO4, PKM, NUDC, GNL3L, HNRNPD, MEGF6, USP39, CEP55, LIMS2, TMC8, SLC20A2, SLC7A8, RAD23A, HNRNPDL, CLIC1, RBM47, EFTUD2, XRCC5, MTERF3, CACYBP,
TOMM40, RGS19, TIMM21, ETV5, DNAJA3, IMMT, XRCC6, ACTR1A, DLST, KARS1, KCNAB2, TBL3, CCT5, ABCF2, RFTN1, DNM1, AGTRAP, PFKP, KPNB1, TRIP13, WDR4, IGFBP4, FGFR1, HMGB3, MRPL3,
PTPN6, TPM4, STIP1, UNC93B1, SH3GL1, ABCF1, MCM7, SF3A3, ANGPTL2, EARS2, TAGLN2, LYN, HSPH1, ANXA2, DARS2, NOP56, EBNA1BP2, GPR65, DHCR24, DNAJA1, TMEM74B, RAD23B, DDX55, PSMD2, PTBP1,
DIAPH3, HSPA5, GRK6, URB2, SLC35A4, MYL12A, POLR2E, PPM1F, SLC27A3, PTPN7, MYBBP1A, ATP5F1B, EIF3B, RRP12, SPPL2A, HNRNPAB, CORO1C, ARPC2, COPS7B, DHX9, DHX33, AURKB, MRPL18, LDLR, WDR1,
PSME2, PAK1IP1, ETF1, NPR2, PDLIM2, HSPA8, GART, ILF2, DDB1, LRRC40, PUF60, YBX1, MACROH2A1, EPN1, TRAP1, DTNA, NEDD8, TRPV2, HARS1, ARF3, RFLNB, HNRNPM, CCNA2, ETV4, POLR1B,
MYBL2, USP5, HBEGF, KIF20A, HNRNPR, KPNA1, HDAC2, C1QBP, YWHAE, RPN1, RRM2, DDN, GNL3, PSD4, ATP1A4, CCDC86, PRC1, GINS3, BATF3, CDC45, ENO1, SLC43A2, NOP58, MTA2, MCM5,
PA2G4, ACLY, FAM174C, NAA15, GUCD1, DNAJB6, NDUFAF2, TFDP1, RBBP7, LPCAT1, VCP, AHSA1, HMGXB3, ANP32A, DNAJC9, PES1, IMP4, PRPF31, TPI1, NDUFS7, COTL1, CAP1, PARP1, HOXA7, MCM4,
BUB1B, SREBF1, SKA2, CDC6, KIFC1, CMTM3, NDUFB8, CDC20, NOP2, PRMT5, SSB, ACO2, UBQLN4, AP1B1, DCAF12, ZDHHC5, FSCN1, KPNA2, ALDH18A1, SIGMAR1, UNG, MRPL4, HSPA4, PITPNA, SLC38A5,
UBE2G2, CD99, SEC61A1, WDR3, CHORDC1, RASA3

Gene list: GSE169152 3 V 0 IBRUTINIB HUMAN
Study: GSE169152
